Set: CPC006 PC3 24H-manumycin a-9.08
Species: Homo sapiens
Database: Enrichr library LINCS L1000 Chem Pert
Set type: genes differentially expressed after treatment with a drug or compound
Resource: https://clue.io/

Up-regulated or higher (142):
- PSIP1 (PC4 and SRSF1 interacting protein 1)
- ATP5F1D (ATP synthase F1 subunit delta)
- CACNG5 (calcium voltage-gated channel auxiliary subunit gamma 5)
- PNLIPRP2 (pancreatic lipase related protein 2 (gene/pseudogene))
- HNF4G (hepatocyte nuclear factor 4 gamma)
- FNBP1 (formin binding protein 1)
- ARL6IP1 (ARL6 interacting reticulophagy regulator 1)
- CCL25 (C-C motif chemokine ligand 25)
- BCKDK (branched chain keto acid dehydrogenase kinase)
- TSKU (tsukushi, small leucine rich proteoglycan)
- HLTF (helicase like transcription factor)
- STIMATE (STIM activating enhancer)
- PUDP (pseudouridine 5'-phosphatase)
- CEP72 (centrosomal protein 72)
- NUDT7 (nudix hydrolase 7)
- IRS4 (insulin receptor substrate 4)
- REG1CP (regenerating family member 1 gamma, pseudogene)
- PBX1 (PBX homeobox 1)
- ATXN2L (ataxin 2 like)
- GLRA3 (glycine receptor alpha 3)
- PHKB (phosphorylase kinase regulatory subunit beta)
- SPACA9 (sperm acrosome associated 9)
- ANXA2P1 (annexin A2 pseudogene 1)
- FOXM1 (forkhead box M1)
- ADH5 (alcohol dehydrogenase 5 (class III), chi polypeptide)
- NREP (neuronal regeneration related protein)
- ECEL1 (endothelin converting enzyme like 1)
- KIF5C (kinesin family member 5C)
- C11orf71 (chromosome 11 open reading frame 71)
- HSPH1 (heat shock protein family H (Hsp110) member 1)
- ERG (ETS transcription factor ERG)
- BCAN (brevican)
- PTK2B (protein tyrosine kinase 2 beta)
- AKAP9 (A-kinase anchoring protein 9)
- CCDC25 (coiled-coil domain containing 25)
- DICER1 (dicer 1, ribonuclease III)
- CD44 (CD44 molecule (IN blood group))
- PAGR1 (PAXIP1 associated glutamate rich protein 1)
- RFPL2 (ret finger protein like 2)
- PHGDH (phosphoglycerate dehydrogenase)
- TMEM97 (transmembrane protein 97)
- AP2S1 (adaptor related protein complex 2 subunit sigma 1)
- AKR1B1 (aldo-keto reductase family 1 member B)
- IQCH (IQ motif containing H)
- APOE (apolipoprotein E)
- ZNF148 (zinc finger protein 148)
- CACNA2D2 (calcium voltage-gated channel auxiliary subunit alpha2delta 2)
- HBB (hemoglobin subunit beta)
- CDH3 (cadherin 3)
- PTPRJ (protein tyrosine phosphatase receptor type J)
- DPYSL3 (dihydropyrimidinase like 3)
- FAM234B (family with sequence similarity 234 member B)
- DSG2 (desmoglein 2)
- BMP7 (bone morphogenetic protein 7)
- CRYGA (crystallin gamma A)
- CACNG4 (calcium voltage-gated channel auxiliary subunit gamma 4)
- RAD50 (RAD50 double strand break repair protein)
- CCKBR (cholecystokinin B receptor)
- LRPAP1 (LDL receptor related protein associated protein 1)
- ERLIN1 (ER lipid raft associated 1)
- ZBTB35 (zinc finger and BTB domain containing 35)
- BTD (biotinidase)
- CCND3 (cyclin D3)
- DDX31 (DEAD-box helicase 31)
- ACAN (aggrecan)
- JPT2 (Jupiter microtubule associated homolog 2)
- ABHD2 (abhydrolase domain containing 2, acylglycerol lipase)
- CDHR1 (cadherin related family member 1)
- UBE2C (ubiquitin conjugating enzyme E2 C)
- APEH (acylaminoacyl-peptide hydrolase)
- DYNLT1 (dynein light chain Tctex-type 1)
- ANXA2P2 (annexin A2 pseudogene 2)
- CDC42 (cell division cycle 42)
- RITA1 (RBPJ interacting and tubulin associated 1)
- CALM3 (calmodulin 3)
- IGHM (immunoglobulin heavy constant mu)
- ACAP1 (ArfGAP with coiled-coil, ankyrin repeat and PH domains 1)
- ATP1A1 (ATPase Na+/K+ transporting subunit alpha 1)
- DERA (deoxyribose-phosphate aldolase)
- PRCP (prolylcarboxypeptidase)
- RABL6 (RAB, member RAS oncogene family like 6)
- AKAP8L (A-kinase anchoring protein 8 like)
- HNRNPAB (heterogeneous nuclear ribonucleoprotein A/B)
- ARID1A (AT-rich interaction domain 1A)
- MAN2B1 (mannosidase alpha class 2B member 1)
- FOXC2 (forkhead box C2)
- PKP3 (plakophilin 3)
- RER1 (retention in endoplasmic reticulum sorting receptor 1)
- ANGPTL2 (angiopoietin like 2)
- AQP1 (aquaporin 1 (Colton blood group))
- CNTN1 (contactin 1)
- ERGIC3 (ERGIC and golgi 3)
- CCDC59 (coiled-coil domain containing 59)
- UBQLN2 (ubiquilin 2)
- HIGD1B (HIG1 hypoxia inducible domain family member 1B)
- CCND1 (cyclin D1)
- COPZ2 (coat protein complex I subunit zeta 2)
- FAM53C (family with sequence similarity 53 member C)
- TKFC (triokinase and FMN cyclase)
- PTPRF (protein tyrosine phosphatase receptor type F)
- AP3S2 (adaptor related protein complex 3 subunit sigma 2)
- KRT19P2 (keratin 19 pseudogene 2)
- LAP3 (leucine aminopeptidase 3)
- GPR107 (G protein-coupled receptor 107)
- PMEPA1 (prostate transmembrane protein, androgen induced 1)
- BBX (BBX high mobility group box domain containing)
- CTBP1 (C-terminal binding protein 1)
- BCL10 (BCL10 immune signaling adaptor)
- CYLD (CYLD lysine 63 deubiquitinase)
- EPOR (erythropoietin receptor)
- ITGB3BP (integrin subunit beta 3 binding protein)
- CACNA1D (calcium voltage-gated channel subunit alpha1 D)
- FOSL2 (FOS like 2, AP-1 transcription factor subunit)
- ESR1 (estrogen receptor 1)
- KLHL21 (kelch like family member 21)
- BSPRY (B-box and SPRY domain containing)
- TBC1D9B (TBC1 domain family member 9B)
- PWP1 (PWP1 homolog, endonuclein)
- WASHC3 (WASH complex subunit 3)
- HADHA (hydroxyacyl-CoA dehydrogenase trifunctional multienzyme complex subunit alpha)
- TAF1A (TATA-box binding protein associated factor, RNA polymerase I subunit A)
- HIGD2A (HIG1 hypoxia inducible domain family member 2A)
- CASP1 (caspase 1)
- EDEM3 (ER degradation enhancing alpha-mannosidase like protein 3)
- EZH1 (enhancer of zeste 1 polycomb repressive complex 2 subunit)
- DNAI2 (dynein axonemal intermediate chain 2)
- DYNC1LI1 (dynein cytoplasmic 1 light intermediate chain 1)
- NUSAP1 (nucleolar and spindle associated protein 1)
- BRCA2 (BRCA2 DNA repair associated)
- HCG4B (HLA complex group 4B)
- BEX4 (brain expressed X-linked 4)
- CAPN10 (calpain 10)
- MPIG6B (megakaryocyte and platelet inhibitory receptor G6b)
- GABRB3 (gamma-aminobutyric acid type A receptor subunit beta3)
- C5 (complement C5)
- HDGFL3 (HDGF like 3)
- AP1S1 (adaptor related protein complex 1 subunit sigma 1)
- DDX28 (DEAD-box helicase 28)
- TG (thyroglobulin)
- TAF4 (TATA-box binding protein associated factor 4)
- BAP1 (BRCA1 associated deubiquitinase 1)
- HSP90B1 (heat shock protein 90 beta family member 1)

Down-regulated or lower (174):
FFAR2, CACNA1I, COPZ1, DLX5, ATP6V0A2, CDC6, WASF3, PCMT1, CASK, EHMT1, P2RY2, CHKA, BAD, GAPDH, MYL9, FCAR, ALG12, CACNB1, AMD1, EIF2B3, EIF5, CD4, CSTF1, WNT6, ANKRD27,
AKT3, CADM4, LSR, FERMT2, IDH1, AMH, GPR161, GK, CD47, CDC16, RUVBL1, SHC1, BLOC1S1, TRAPPC6A, GSDME, CES3, BCL6, ATF4, COL5A1, AFM, EPHA4, CROCCP3, ATP5MJ, CHIC2, ZSCAN12,
DHX34, KCNK15, ABHD17A, CDKL5, ATN1, CCL5, P2RY14, CLINT1, SACK1E, TRIM2, CFLAR, C2CD2, ADAM20, BLNK, PSME2, ABCD1, HFE, SLITRK2, CNOT7, IDH3A, AHR, CTTN, CACNB2, STAT5B, GABRP,
B3GALT1, FYN, KIFBP, BCKDHB, CYP17A1, CARTPT, PTPN21, ITGB4, ELK4, CTAG2, TIMM17B, PAICS, LHCGR, BCAR3, FAM149B1, LAGE3, EGFR, HESX1, ZC2HC1C, APPBP2, ELAVL1, RBCK1, CD7, ERAP1, IKBKB,
CD86, GPATCH3, CPNE6, DEGS1, HNRNPC, EIF1, PLEKHH3, GABRG2, ASB1, GRK3, EPB41L1, PRKACA, ACTB, H2BC5, CTSE, DBN1, ELF4, LINC01565, NUP133, HNRNPH3, ID4, HCN2, GZMK, ANKLE2, CACNA1S,
BTN3A1, ADCY9, CD84, BTG2, LRRC41, CNOT4, DSP, ITGA8, KYAT3, DUSP3, COMMD8, CUL4B, ALMS1, AURKA, H2BC8, NENF, KDELR2, EFNA4, ADAM5, ASAP3, ANAPC5, GUCY1A2, COX7A2, FXYD6, CD164,
TACC2, CLEC5A, CDK12, IFT122, NAV2, FCER2, OXCT1, GFI1B, IKBKE, ADAR, CTNNA1, INTS3, ACSBG1, CDKL3, CLDN18, FBXO11, PSMG1, ANKHD1, ARHGDIB, DCAKD, CD80, DAXX, PTK2, HROB
